Gene list: Thimerosal-10 mg/kg in Water-Rat-Brain-3d
Species: Rattus norvegicus
Database: Enrichr library DrugMatrix
Set type: genes differentially expressed in rat or human cells and tissues after a compound
Resource: https://ntp.niehs.nih.gov/drugmatrix/

Up-regulated or higher (284):
Enpp2, Plp1, Syt4, Trir, Dab2ip, Cxxc5, Sc5d, Gdi2, Rtl8a, Hcfc1r1, Txn1, Col4a1, Plcg1, Lig1, Atp5pb, Tsen34, Pgk1, Slc6a8, Eef2, Dnajc12, Il16, Pax6, Sh3gl2, Patj, Glmp,
Plbd2, Slc38a2, Atp1b3, Rpl10, Ctbp1, Rmnd5a, Sert1, Dgkg, Apod, Cbx6, Zc3h7b, Fads1, Srsf5, Cmpk1, Tuba1b, Sec22b, Zfp541, Snrk, Rhog, Tspyl4, Son, Txnip, Brpf1, Maf1, Abca2,
Vsnl1, Sparc, Fbxo2, Scd2, Reln, Tubb4b, Hprt1, Npm1, Nrep, Ca8, Cnp, Pcsk1n, Trappc1, Rnf112, Mobp, Ap1s2, Tob2, Timp4, Slc48a1, H1f0, Gnb1, Sdhb, Map1a, Rims1, Ptpn11,
Synj1, Cnot10, Hfe, Prdx2, Serpini1, Arap1, Gabrd, Neurod1, Rhot1, Rap1gap, Slc4a4, Cldn11, Atp5f1d, Laptm4b, Fbxo9, Phpt1, Tmed4, Dot1l, Golga4, Tppp3, Slc4a2, Osbpl9, Zfp330, Inpp5a, Kat2b,
Dbndd2, Zfp219, Pkib, Hr, Rab11b, Psma4, Pkp4, Sncb, Inpp5j, Acsl3, Hspe1, Pgam1, Hspa8, Stx1b, Ywhah, Map2k1, Pmp22, Wscd1, Fez1, Ddc, Tprg1l, Hpcal1, Tpt1, Asic3, Myh9,
Septin4, LOC685883, Plekhb1, Tmem50b, Nefm, Puf60, Rab3a, Sncg, Fgfr2, Hipk1, Nrbp2, Chd4, EDG2, Mxd4, Fbxo21, Tspan3, Ndufa5, Hectd1, Gpr37l1, Bhlhe41, Atp1a3, Fat1, Ccdc47, Elavl3, Grin2c,
Abcc1, Notch2, Itih3, Gabbr1, Dazap1, Slc12a2, Atp1b1, Eif5, Nap1l4, Mrfap1, Tmpo, Lhfpl6, Csrp1, Cul3, Hnrnpa1, Bcas1, Iars1, Lsm14a, Trim28, Tle2, Sf3b2, Dlc1, Macrod1, Fam237a, Lgi3,
Ppp2r1b, Itm2c, Atp5mc3, Larp4b, Cadps2, Pcbp4, RGD1563521, Wls, Lrp1, Slc6a1, Ndufb8, Rnd2, Usf2, Vamp1, Ddx1, Hk1, Aifm3, Sec11c, Akap12, Ndufb11, Pcsk6, Igfbp5, Itga7, Pitpnm1, Acly,
Phlda3, Chd7, Pllp, Rfx7, Btbd3, Baz1b, Fxr2, L1cam, Anp32e, Ccdc92, Ccdc136, Rtn1, LOC100125365, Hspa5, Paqr6, Dync1li2, Cbln1, Ebf3, Trim3, Sparcl1, Ndrg4, Mag, Abcf2, Gng3, Cycs,
Nisch, Srsf11, Dennd5a, Slc32a1, Cd63, Tmem59l, Aqp4, Igfbp2, Ubqln1, Scn1b, Map3k12, Pan3, Psmd4, LOC685548, Atp1a2, Rpl23, Slc12a5, Col9a2, Ptgds, Fnbp1, Rere, Mbp, Camta2, Stmn3, Eef1b2,
Agt, Efr3a, Zfp598, Cntn2, Rab6a, Selenop, Wbp2, Ctnnal1, Tcp1, Ednrb, Cpne9, Ppfia4, Sema6d, Copa, Usp5, Mpnd, Use1, Mtus1, Micos10, Nsmaf, Cdipt, Clu, Cadm3, Canx, Nnat,
Ina, Cisd1, Lzts2, Aldoc, Fbxw11, Selenom, Psmb7, Rgs8, Pfdn1

Down-regulated or lower (316):
Cldnd1 Mrps9 Nudt4 Mapk1 Nme1 Gsta2 Fkbp1a Prickle3 Cabp1 Slc17a7 Lypla2 Gdf1 Grm3 Nrsn1 Vps51 Nptn Ldhal1 Rps20 Luc7l2 Cacna2d1 Cxcl12 Pde10a Gria2 Hrg Samd9
Atp2b1 Tdrd7 Ccng1 Pecr Tollip Tmed9 Rasl10a Rab26 Rps17 Scg5 Emc10 Rapgef4 Rheb Ccn3 Ncald Bri3 Camk2g Dynlt3 Atp5f1a Atg12 Syt17 Yars1 Plk2 Elmod1 Kcna2
Htra1 R3hdm1 Fmnl1 Strn4 Pkig Faap24 Chst2 Large1 Nptxr Ubl3 Banf1 Camk2b Ncdn Pdpk1 Enc1 Bpgm Rpl39 Ctxn1 Ptn Wsb2 Tle5 Map1b Ramp1 Grin1 Ppp2cb
Hspbp1 Smap2 Otud4 Lzts1 Fth1 Selenoh Dkk3 Aldh3a2 Cort Mal2 Vdac2 Arpc1a Ibsp Gnai1 Chd3 Tac1 Lmbrd1 Gnao1 Ctss Macir Cox7b Rps19 Nedd4l Nudt16l1 Rps3a
Trappc2 Fhl2 Syt5 Tomm20 Cspg5 Tnfsf12 Atp6v0b Map2k5 Ift38 Rgs4 Sgcb Gucy1a1 Rgs2 Nsf Mtpn Mif Calm2 Spns1 Gap43 Arl8b C9h2orf69 Ttyh1 Actr3b Eif3h Ndfip1
Fibp Elfn2 Mapt Nlgn2 Anapc11 Psma5 Alas1 Tnks2 Pip4k2c Ddn Atrnl1 Arid2 Herpud1 Atp6v0e2 Ppp3cb Pgbd5 Smad5 Prkar1a Apoe Gpm6a Chmp5 Pgm2l1 Pts Mtarc2 Rpl6
Araf Manbal Mfge8 Hpca Stau2 Ran Pirb Scn4a Rasl10b Cfl1 Bles03 Nit1 Ywhae Ppp1r9b Ddx27 Atp6ap2 Adora2a Dync1i2 Kcnk2 Alcam Sdcbp Rab6b Nipsnap1 Mmp2 Hmga2
Cnrip1 Gstp1 Agrn Cplx2 Clta Dusp3 Armcx3 Rps8 Ola1 Ldha Sub1 Meg3 Npy Snn Nell2 Hnrnph3 Clns1a Slc39a10 Tyro3 Gpc1 Acta2 Gpr88 Uchl1 Ppp1cb Smim7
Hsbp1 Gda Fyttd1 Ppp3r1 Prkcz Lmo4 Rps15 Ptprn2 Tacr1 Zc3h15-ps3 Itpa Sh3bgrl3 Cdh13 Thra Dlgap4 Cx3cl1 Sae1 Ndufs2 Cacna2d3 Ccdc86 Kifap3 Glul Arl2bp Pld2 Pdp1
Ppp3ca Nedd4 Fam107a Vdac3 Mat2b Spcs3 Ar Plpp3 Uqcrc2 Syngr3 Med1 G3bp2 Adora3 Mt3 Adra1b Dpf1 Sptbn2 Spetex2gl1 Stmn1 Klc1 Scn3b Slc25a4 Fam76a Calm3 Tomm34
Sulf2 Atp5mc1 Vps4a Btbd10 Selenow Uqcc2 Papss1 Cacnb3 Epha4 Inhbe Arhgap11a Popdc2 Ap2m1 Ppp1ca Crym Wdr13 Pabir1 Ghdc Uqcrh Vps29 Sv2b Pnp Slc16a1 Impact Nsmf
Ppp1r1b Nme2 Hrh3 Cavin3 Tsc2 Negr1 Mlip Cdc42 Brk1 Ramp2 Btbd8 Grik5 Fdx2 Csde1 Sst Ank2 Psmb4 Rpl29 Ywhag Rapgef5 Dynll1 Pklr Mapk6 Camk2a Glod5
Psat1 Zmat2 Prelid1 Sorbs2 Hmgb1 Baiap2 Rpl32 Egr4 Isg20l1 Lin7b Mdh2 Camk2n1 Tarbp2 Kctd1 Kcnb1 Penk
